Pemetrexed_NCI-H1792
Homo sapiens, Harmonizome dataset Tahoe Therapeutics Tahoe 100M Perturbation Atlas

Pemetrexed perturbation in NCI-H1792 cell line (Tahoe Therapeutics)

Set type: drug perturbation
Association: gene-drug perturbation associations by differential expression of gene following drug perturbation
Measurement: gene expression by RNA-seq

Increased expression (100):
AKAP12, FAM13A, HNRNPA1, SMAD3, HSP90B1, HSPA5, VIM, KDM3A, SOD2, UBR5, GRB10, GPRC5A, TRIO, SERPINE1, MYH9, NAMPT, HSP90AB1, PCBP2, OS9, FLNB, OGA, PDK3, CANX, ATP13A3, PABPC1,
BHLHE40, RICTOR, EEF2, PPP1R15A, PDIA4, SLC6A6, WAC, KMT2C, FNDC3B, TNIP1, SETD5, HELZ, DYNC1H1, USP3, ESYT2, UBA6, PRELID2, APP, DLG1, ERO1A, NGLY1, GOLGA4, FHIP1A, MAP2K1, CEP250,
HNRNPU, SPAG9, NAV2, RIOK3, RAB8B, RPL4, NPM1, OTUD7B, YEATS2, ANXA1, PFKP, RNF145, VEGFA, APLP2, FMNL2, XPO1, SUCO, UBR4, MYO1B, PTPRJ, ABCA1, ANKRD11, FLNA, CALR, CTNNBL1,
NBAS, ELL2, PPP2R2A, PLOD2, CNOT12, HYOU1, RUNX1, MARCHF6, EIF3B, HOOK2, PIAS2, PRRC2C, NFE2L1, CABIN1, UBE2O, AP3S1, BNIP3L, MXI1, HIVEP2, PDIA6, KANSL1, FAM107B, RBPJ, HSPA8, PIK3C2A

Decreased expression (100):
GAPDH CD44 CD55 GLCCI1 OSMR LOX TMSB10 MT2A PITPNC1 PDE4D EGR1 SIPA1L1 NRG1 HMGA2 DPYD CAMK1D ANKRD28 NTN4 FTL SEMA3A MAGI2 PTGS2 MYC EFNA5 BPTF
NRP1 TIMP1 NCOA7 PHLDA1 ANTXR2 RPLP1 IMMP2L ABL2 IGFBP3 RPL35A LOC102724023 ZBTB20 POTEF GRIK5 AADAC GLIS3 SYT1 VRK2 ZSWIM6 RPS19 CSGALNACT1 KYNU TNNC1 GFPT2 IER3
RPL34 R3HDM2 RABGEF1 ZNF804A SERPINE2 MYADM ERN1 PAPPA EDIL3 LTBP1 S100A10 SOS1 MX2 STXBP5 CYP1B1 HEG1 RPL28 AKAP9 ZFP36L1 EHBP1 VMP1 ARHGAP5 RPL31 FRMD4A NHS
HLA-B WLS LRMDA RPL32 KMT2E RPS21 RPL36 USP34 EGFR ATM IL1R1 PARP14 FNBP1 HS2ST1 SYAP1 MSRB3 EXT1 FBN1 SLC38A1 PSD3 GREB1L TRPS1 KSR1 ARIH1 PHF14
